Organism: Homo sapiens
Source: Harmonizome dataset LINCS L1000 CMAP CRISPR Knockout Consensus Signatures
Set type: gene perturbation
Association: gene-gene associations by differential expression of gene A following perturbation of gene B
Measurement: gene expression by L1000 assay

Increased expression (250):
DEFB1, S100A8, GABRP, SRC, SFRP1, LTF, KRT5, KRT14, CDCA4, BBOX1, IKZF1, FABP7, S100A9, SLPI, S100A7, SDC1, PODXL, HLA-DQA1, TRIM29, CALML5, S100A2, F2RL1, KRT17, KLF2, ADI1,
CLCA2, SLC47A1, PITX3, CHI3L1, ALDH3B2, PLAT, SCGB2A1, LCN2, NSDHL, XPO7, PI3, PLIN3, F2R, ACTN1, PDZK1, SLC25A6, HOXC6, CASP10, TACSTD2, ANPEP, OXA1L, RPS4Y1, FMO2, HACD3, BLTP2,
DKK1, ZW10, TCN1, ETFB, IDH2, LGALS2, FPGS, SPARC, C3, FCN1, BIN1, CX3CR1, AFP, RIPK4, APOA2, FAM171A1, CRK, MUC16, UBE2G2, SUMO3, SERPINB5, SCGB2A2, PUF60, KYNU, KRT15,
STUB1, CPVL, PBX3, ST6GALNAC2, PXDN, GNAS, FBLN5, INAVA, GALNT6, VTCN1, PCYOX1, TCTA, CAPN3, AKR1C2, TARBP1, COPA, PSCA, ATP6V0E2, TYRP1, AURKB, KLK5, NHERF1, TUBA4A, ODAM, VNN1,
NCAPD2, DAPK1, MSRB1, ZNF91, CLDN8, AHSG, AK4, LST1, NPEPL1, JUND, SELL, S100A12, HP, ACP6, CSTA, MBL2, BHLHE41, RNASEH2A, QPRT, BID, AIF1, BUD23, SYNM, EIF4A1, CCN2,
CETN2, NHS, AKR1B10, SAA4, IER2, ALCAM, SC5D, ABHD6, GUCY1A1, GLG1, KRT23, COL18A1, INTS3, PDZK1IP1, VPS72, FZD6, ARG1, LGALS3BP, METRN, AHCY, PRMT1, OGFOD1, SMARCD2, SORL1, LAPTM4B,
DHCR7, SYNJ2, C7, CEBPB, RARRES1, YTHDF1, TPM4, SIRPA, TUBB4B, AGPAT2, NDRG2, STEAP3, FBP1, BACE2, GPC3, NQO1, AHNAK2, LY6D, AQP3, FAM120A, SPINK2, L1CAM, KCTD12, ACAT1, BCAP31,
COQ8A, IRAK1, KAZN, BCL11B, KRT81, GNAI2, UCP2, MAGT1, PAH, TAF10, ALB, CA2, DDR2, FGFR1, COLEC11, PRPF6, PEBP1, TUBB2A, CHEK2, ATP6V1B1, BST2, CXCL14, MAFB, TMEM63A, CFAP298,
SRM, DHRS2, EEF1A2, NIP7, CCNF, CD82, SNRPB, TFDP1, KDSR, CENPB, SLCO3A1, CASP1, SLC19A1, GRHPR, WNT5A, MYBL2, ATP1A1, EEF1D, LGALS13, AMBP, ACTB, FXYD2, DDX21, TUBB3, VCP,
SLC2A4RG, ADAM28, OXTR, ENG, NSMF, MSL1, CHST15, RB1, ADGRG6, SHMT1, AREG, FOXC1, HIP1, ACD, TICAM1, ACTA2, FLNB, CX3CL1, SUPV3L1, MIS18A, NFATC3, PPIF, RDX, KRT7, PSMA7

Decreased expression (248):
CXCL13 MT1M PCP4 ADIRF IGFBP5 MAOA CCNG2 TPSAB1 SERPINI1 AKAP12 PDGFC VEGFA ARG2 KRT19 CHN2 MT1F LXN MT1E GRIA2 CHP1 PLIN2 ASNS NFKBIE TSPAN7 TFF3
IFI6 MGP PRUNE2 RUBCNL RELB CSRP3 MAF PTPRD CEACAM5 LEF1 CYP2B6 XYLT1 PLS3 CEACAM6 SFTPA2 MT1G ZFPM2 SNAP25 TSC22D1 TSPAN13 SFTPB POSTN CPA3 MT1H MTCL1
SPINT2 FMOD MICAL2 PTPRN2 SCD5 HSPB8 COL2A1 DCLK1 FUCA1 TCIM SCN3A NCAM1 ROBO1 PCCA CTSK RAD23B PPM1B SPOCK1 SLC30A1 LMO3 AGR2 KAT2B VCAM1 MT2A SLC12A2
CDKN1A COL11A1 ASPN CACNA2D2 PTGS2 HIRA SYT17 CD83 OSBPL10 DUSP5 GJA1 ADGRL3 NLGN1 SFTPD CTNNB1 SAT1 CITED2 EPS8 STK26 SULF1 PPIC CHST2 HEPH PDE1A GPNMB
GPRC5A CNN3 SPARCL1 TIMP1 ANKRD27 INSL3 TMEM35A ZNF589 FZD5 PLOD2 CDH17 GALNT12 GALNT7 KCNS3 CLCA1 CHRDL1 CHMP4A IRS2 NPTN CTH SLCO4A1 SEMA5A TMEM100 SERINC5 APOLD1
NUP58 SEC61G CCND2 SLC24A3 DEFA5 SYBU CTNNAL1 CD320 NMU PRKACB FNDC3A CD55 ANKRD10 PSMA2 PAM PAGE4 PCSK1 GALNT1 SLC2A1 NBEA GADD45A SSX1 IGFBP2 ARHGAP6 OPN3
NELL1 NMRK1 SPINK4 STK39 ING2 DNAJA3 HSD17B6 MDM2 ELMO1 PHLDA1 FUT1 TENT5A CEACAM7 EPCAM H2BC12 RNF19B CDH10 TSPAN12 HPGDS ARL4A MED13L SCNN1A ABAT SLC7A8 LAMA4
FAM117A PTPRO IRF8 ZMYM2 DDIT3 TES PARM1 PCDH17 PPP3CA TYMS CCL18 HECA PRSS8 CA8 TGIF1 LUM PDCD10 PLEKHF2 DNAJC12 SIAH2 G3BP2 CXCL3 ATXN1 CHN1 ADAMTS3
HILPDA NECTIN3 MAGI2 IFI27 MAGEA3 CACNA1D SNAP29 MSMB PTP4A2 FEM1C SFTPC NBL1 TLR4 PRSS3 ICA1 NEAT1 UBE2L6 AOC1 GSTT2 JARID2 CDC42EP3 PPM1A PLN DES FOXF1
TCEAL2 MRPS18A CAPN1 FKBP1B GNG12 SMTN SLC4A4 HERC6 MT1X HOXA10 TMEM87A ZFAND6 H2BC5 IL33R EML2 LRP4 TDP2 CLDN7 TENM1 TRIM22 CMAHP MT1HL1 LGALS8

Gene list: HINT1
histidine triad nucleotide binding protein 1. The protein encoded by this gene can hydrolyze substrates such as AMP-morpholidate, AMP-N-alanine methyl ester, AMP-alpha-acetyl lysine methyl ester, and AMP-NH2. The encoded protein interacts with these substrates via a histidine triad motif, which is part of the loop that binds to the substrate. This gene has been found to be a tumor suppressing gene. Several transcript variants, but only one of them protein-coding, have been found for this gene. [provided by RefSeq, Dec 2012] (NCBI Entrez Gene Database, 3094)
Link: https://ncbi.nlm.nih.gov/gene/3094
